Organism: Homo sapiens
Source: Enrichr library LINCS L1000 Chem Pert Consensus Sigs
Set type: genes differentially expressed after treatment with a drug or compound
Resource: https://maayanlab.cloud/sigcom-lincs/#/Download

Up-regulated or higher (247):
ACP5, ACSL1, ADO, AHSP, ANPEP, ANXA1, AOC1, ARG2, ARMCX1, ARMCX2, ASRGL1, ATP11B, ATP2B1, ATP6V0E2, AZGP1, BANK1, BCL2A1, BEX4, BHLHE41, BID, BPI, BTG2, CA10, CALB1, CAST,
CCND2, CD1B, CD1E, CD200, CD40, CD52, CD83, CDC42EP3, CDH6, CDK17, CDK5R1, CEACAM8, CHGB, CHN2, CLC, CLDN16, CLEC11A, CLEC4A, CLEC5A, COMP, CPM, CRIP1, CRISP3, CSTA, CTSZ,
CXCL5, CYB5R2, CYBA, CYTIP, DDX3Y, DEFA4, DFFB, DKK4, DLD, DLX5, DNALI1, DTX4, EHF, EIF1AY, ELANE, ELMO3, EML3, ENC1, ENG, ESRP1, EXT1, FAM131A, FAM149A, FASTKD5, FCN1,
FIS1, FOSL2, FOXE1, FXYD3, FZD10, G0S2, GABRP, GALNT3, GALNT6, GALNT7, GASK1B, GPR183, GPRASP1, GPX1, GREB1, GRIA2, HBB, HBD, HGSNAT, HLA-A, HLA-B, HSPA12A, ID4, IDH3B, IL1B,
IL1RN, IL20RA, INAVA, INHBA, INSM1, IPO13, IRF6, ITGA4, ITGAM, ITGBL1, JUN, KCNE4, KCNJ15, KCNJ16, KDM5D, KIT, KLHDC8A, KLK6, KRT19, KRT23, KRT5, KRT6A, KRT7, LAMC2, LAMP5,
LCN2, LDHB, LGALS1, LPXN, LRP2, LST1, LTF, LXN, LY6E, MAP7, MCUB, METRN, MMP7, MMP8, MMP9, MPO, MPZL2, MS4A3, MSMB, MSN, MT1F, MT1M, MTA1, MUC16, MYBPC2,
MYO1D, NAMPT, NAV3, NDN, NEFH, NEIL1, NEO1, NFASC, NME5, NOX4, OGFOD3, OLFM4, ORC1, PAPSS1, PCNA, PDE4B, PDZK1IP1, PEG3, PKP2, PLCB1, PLK2, PPM1B, PPP2R3A, PRAME, PRG2,
PRKAR2B, PROM1, PSTPIP2, PTP4A3, PTPRD, PTPRE, PTPRN2, PTX3, QPCT, RAB33A, RAB38, RASSF2, RBKS, RBP1, RCBTB2, RELB, RIPK2, RNASE2, RPS4Y1, RRAS2, S100A12, S100A6, S100A8, S100P, SCG5,
SCGB1D2, SCGB2A1, SERPINB10, SERPINB2, SERPINE2, SFRP4, SGK1, SIRPA, SLC30A1, SLC44A4, SLC4A4, SNCA, SORBS2, SOX17, SPAG1, ST6GALNAC5, STIMATE, STX3, TACSTD2, TBC1D12, TCN1, TGFA, THAP12, THBS1, TJP2,
TKTL1, TLK2, TM4SF1, TMEM123, TMEM158, TMX4, TNFAIP2, TNFRSF11B, TNFSF10, TOR3A, USP9Y, VAMP2, VCAM1, VCAN, VIM, VLDLR, VPS28, VTCN1, XCL1, ZNF135, ZNF551, ZNF586

Down-regulated or lower (247):
ABCA3, ABHD3, ACTG2, ADGRA3, ADH1B, AGR2, AHNAK2, AKAP12, AKAP9, AKR1C1, AKR1C3, ALDH9A1, ANG, ANOS1, AP1S2, ASPH, ASS1, AXL, BATF, BLVRB, BST2, C1QA, C1QB, C1QL1, C2,
C4BPA, C4BPB, CA12, CABIN1, CAMK2N1, CAV1, CBX1, CD163, CD55, CDC42SE1, CDH17, CDK2AP2, CERS6, CFD, CH25H, CHPT1, CKS1B, CLEC2B, CLTC, CLU, COL6A1, COL6A3, COL7A1, COLGALT1, CPS1,
CPT1A, CSF1R, CSRP2, CTSC, CTSL, CXCL9, DDT, DDX10, DIP2C, DLG5, DMD, DMTF1, DNAJA3, DNAJB1, DNAJC1, DRAP1, DROSHA, DST, ECI2, EDNRB, EFNA3, EIF2S3, EIF5, ELP1, EMP2,
ENAH, ENO2, ENOPH1, FAH, FAM13A, FAR2, FCGBP, FERMT2, FGA, FGG, FKBP3, FKBP5, FOXD1, FRYL, GAA, GABPB1, GEM, GLI3, GPRC5A, GSTA4, GSTM3, HAMP, HIBCH, HILPDA, HLTF,
HMGCS1, HMOX1, HNRNPH1, HSPA6, HSPB1, HSPB8, IGFBP5, IGLL1, IGSF3, IKZF1, IL13RA2, IMPA2, INHBB, IQGAP2, ITGB5, ITM2A, ITPKB, JMJD6, JPT1, KCNK1, KCTD9, KIF5C, KLHDC2, KRT81, LAGE3,
LAMA4, LAPTM4B, LHFPL2, LIG1, LMO3, LOX, LOXL2, LPCAT1, LPIN1, LRRFIP1, MAFB, MAGEA1, MAGEA12, MAGEA3, MAGEA6, MARCO, MATN2, MFAP4, MID1, MKNK1, MOXD1, MRPS31, MRTFB, MT2A, MTUS1,
MXRA5, MYBL2, MYOF, NAT2, NEBL, NFIC, NOTCH1, NR2F1, NUCKS1, NUPR1, ODAM, OLFM1, OLFML2B, PARP4, PCM1, PCOLCE, PFKP, PFN2, PIR, PITPNC1, PLA2G2A, PLCB3, PLK1, PLS1, PLS3,
PMP22, POLR3K, POPDC3, PRPH, PSMB4, PSMD4, PTGS2, PTPRCAP, RAP1GAP, RAP2C, RND1, RRS1, SCML1, SDC4, SELENOP, SEMA3C, SERPING1, SFTPA2, SFTPB, SFTPC, SFTPD, SIRT3, SKP1, SLC20A1, SLC38A1,
SLC50A1, SLIT2, SMC1A, SNRNP25, SNX11, SNX7, SORBS1, SOX9, SPARCL1, SRPX, STAB1, STC1, STUB1, SYBU, SYNM, TDO2, TECR, TENM3, TFF1, TIMP3, TMEM135, TMEM14A, TMEM41B, TMT1A, TNC,
TNFRSF12A, TOB1, TOM1L1, TOP1, TOX, TSPAN4, TUBB2A, TUBB2B, TUBB6, TWIST1, UBE2C, UBE3B, UCP2, UGT2B15, USP9X, VASH2, VCL, VPS72, VSIG4, ZG16, ZMYND8, ZRSR2

Set: CS-110266
